Set: Neratinib_NCI-H1573
Species: Homo sapiens
Database: Harmonizome dataset Tahoe Therapeutics Tahoe 100M Perturbation Atlas
Description: Neratinib perturbation in NCI-H1573 cell line (Tahoe Therapeutics)
Set type: drug perturbation
Association: gene-drug perturbation associations by differential expression of gene following drug perturbation
Measurement: gene expression by RNA-seq

Increased expression (100):
- PDLIM5 (PDZ and LIM domain 5)
- SLTM (SAFB like transcription modulator)
- PTPRM (protein tyrosine phosphatase receptor type M)
- PDE4D (phosphodiesterase 4D)
- INTS6 (integrator complex subunit 6)
- ASPH (aspartate beta-hydroxylase)
- STAT1 (signal transducer and activator of transcription 1)
- EFNA5 (ephrin A5)
- ZSWIM6 (zinc finger SWIM-type containing 6)
- HOMER1 (homer scaffold protein 1)
- PM20D1 (peptidase M20 domain containing 1)
- PITPNC1 (phosphatidylinositol transfer protein cytoplasmic 1)
- ARIH1 (ariadne RBR E3 ubiquitin protein ligase 1)
- SEMA3C (semaphorin 3C)
- IMMP2L (inner mitochondrial membrane peptidase subunit 2)
- NABP1 (nucleic acid binding protein 1)
- VCL (vinculin)
- THSD4 (thrombospondin type 1 domain containing 4)
- DSCAM (DS cell adhesion molecule)
- HERC4 (HECT and RLD domain containing E3 ubiquitin protein ligase 4)
- RNF213 (ring finger protein 213)
- MAP7 (microtubule associated protein 7)
- SP100 (SP100 nuclear body protein)
- HSPA8 (heat shock protein family A (Hsp70) member 8)
- MCTP1 (multiple C2 and transmembrane domain containing 1)
- HSP90AA1 (heat shock protein 90 alpha family class A member 1)
- CEMIP (cell migration inducing hyaluronidase 1)
- AP1S3 (adaptor related protein complex 1 subunit sigma 3)
- ANKRD10 (ankyrin repeat domain 10)
- CAPZA2 (capping actin protein of muscle Z-line subunit alpha 2)
- NR3C1 (nuclear receptor subfamily 3 group C member 1)
- HIVEP2 (HIVEP zinc finger 2)
- SMOC1 (SPARC related modular calcium binding 1)
- TUFT1 (tuftelin 1)
- ELL2 (elongation factor for RNA polymerase II 2)
- LRP1B (LDL receptor related protein 1B)
- GPHN (gephyrin)
- IGF1R (insulin like growth factor 1 receptor)
- MYO1E (myosin IE)
- HSP90AB1 (heat shock protein 90 alpha family class B member 1)
- KYNU (kynureninase)
- SLC12A2 (solute carrier family 12 member 2)
- NSUN6 (NOP2/Sun RNA methyltransferase 6)
- NR4A3 (nuclear receptor subfamily 4 group A member 3)
- CATSPERB (catsper channel auxiliary subunit beta)
- LPP (LIM domain containing preferred translocation partner in lipoma)
- MYOF (myoferlin)
- ABTB2 (ankyrin repeat and BTB domain containing 2)
- ARHGAP26 (Rho GTPase activating protein 26)
- HNRNPA2B1 (heterogeneous nuclear ribonucleoprotein A2/B1)
- FNDC3A (fibronectin type III domain containing 3A)
- CCSER1 (coiled-coil serine rich protein 1)
- VOPP1 (VOPP1 WW domain binding protein)
- NTN4 (netrin 4)
- ATP1B3 (ATPase Na+/K+ transporting subunit beta 3)
- KCNMA1 (potassium calcium-activated channel subfamily M alpha 1)
- OAS3 (2'-5'-oligoadenylate synthetase 3)
- NFKB1 (nuclear factor kappa B subunit 1)
- MYH9 (myosin heavy chain 9)
- MIPOL1 (mirror-image polydactyly 1)
- PIK3R3 (phosphoinositide-3-kinase regulatory subunit 3)
- ARL6IP1 (ARL6 interacting reticulophagy regulator 1)
- DDX60L (DExD/H-box 60 like)
- NR4A1 (nuclear receptor subfamily 4 group A member 1)
- VMP1 (vacuole membrane protein 1)
- ST14 (ST14 transmembrane serine protease matriptase)
- PLSCR1 (phospholipid scramblase 1)
- BMP6 (bone morphogenetic protein 6)
- AEBP2 (AE binding protein 2)
- MBNL1 (muscleblind like splicing regulator 1)
- DST (dystonin)
- RIMS2 (regulating synaptic membrane exocytosis 2)
- KIAA1217 (KIAA1217)
- DOCK5 (dedicator of cytokinesis 5)
- BZW1 (basic leucine zipper and W2 domains 1)
- NAALADL2 (N-acetylated alpha-linked acidic dipeptidase like 2)
- KRT86 (keratin 86)
- AGAP1 (ArfGAP with GTPase domain, ankyrin repeat and PH domain 1)
- MRPS35 (mitochondrial ribosomal protein S35)
- SIK3 (SIK family kinase 3)
- GPATCH2L (G-patch domain containing 2 like)
- MX1 (MX dynamin like GTPase 1)
- STAT3 (signal transducer and activator of transcription 3)
- RAD51B (RAD51 paralog B)
- ADAM32 (ADAM metallopeptidase domain 32)
- SMAD3 (SMAD family member 3)
- SLC9A1 (solute carrier family 9 member A1)
- FAF1 (Fas associated factor 1)
- HNRNPC (heterogeneous nuclear ribonucleoprotein C)
- TRAPPC9 (trafficking protein particle complex subunit 9)
- ARMH4 (armadillo like helical domain containing 4)
- NFE2L2 (NFE2 like bZIP transcription factor 2)
- FZR1 (fizzy and cell division cycle 20 related 1)
- EIF2AK2 (eukaryotic translation initiation factor 2 alpha kinase 2)
- PARP14 (poly(ADP-ribose) polymerase family member 14)
- RPS2 (ribosomal protein S2)
- MKI67 (marker of proliferation Ki-67)
- OAS2 (2'-5'-oligoadenylate synthetase 2)
- IFI44L (interferon induced protein 44 like)
- GPC5 (glypican 5)

Decreased expression (100):
ERO1A, GAPDH, NDRG1, TMSB10, TXNRD1, HSP90B1, FTH1, MT2A, P4HB, FAM13A, P4HA1, S100A10, HDLBP, CD55, BRWD1, PKM, ZMYND8, PDIA3, ACTG1, CAV1, LMO7, H1-0, LAMC2, TMEM165, CYP24A1,
CALM1, HSPA5, PHLDA1, RBPJ, PRRC2C, PTGS2, CAMTA1, OSMR, FTL, TPT1, SEC61G, SEC31A, GOLGB1, LAMA4, WASF2, PTPN12, LDHA, RAB1A, GOLGA4, CD163L1, PATJ, PDE8A, NAMPT, STC1, NGLY1,
CEACAM5, PTMA, KMT2E, HM13, CST3, RIN2, GCLC, BIRC6, ELF3, MYL12A, EMP1, GFPT1, SRP54, RAPGEF2, HYOU1, CCNI, IGFBP3, SEC24D, SLC38A1, DDX17, CD99, CDCP1, RICTOR, KDM5B, HMGA1,
YWHAZ, SEC24A, GNPDA1, ZFAND3, EGR1, KMT2A, ATP1B1, RNF149, ASH1L, WDR45B, SERPINB1, PFN1, POTEF, SEPTIN2, PABPC1, RAB27B, PERP, MARK3, MT1X, ESRP1, CES1, CSTB, LRRFIP1, MAP1LC3B, LMAN1
